CPC019 HT29 6H-BRD-K60093216-10.0
Homo sapiens, Enrichr library LINCS L1000 Chem Pert

Set type: genes differentially expressed after treatment with a drug or compound
Resource: https://clue.io/

Up-regulated or higher (20):
- ELAVL1 (ELAV like RNA binding protein 1)
- DSG2 (desmoglein 2)
- RPL39L (ribosomal protein L39 like)
- CBFA2T2 (CBFA2/RUNX1 partner transcriptional co-repressor 2)
- ANK2 (ankyrin 2)
- CLPX (caseinolytic mitochondrial matrix peptidase chaperone subunit X)
- NAXD (NAD(P)HX dehydratase)
- NOTCH1 (notch receptor 1)
- DLGAP4 (DLG associated protein 4)
- C5 (complement C5)
- CA14 (carbonic anhydrase 14)
- ARID4B (AT-rich interaction domain 4B)
- NOLC1 (nucleolar and coiled-body phosphoprotein 1)
- MNAT1 (MNAT1 component of CDK activating kinase)
- DLGAP1 (DLG associated protein 1)
- EP400 (E1A binding protein p400)
- OGFOD2 (2-oxoglutarate and iron dependent oxygenase domain containing 2)
- PSMB10 (proteasome 20S subunit beta 10)
- CRISP1 (cysteine rich secretory protein 1)
- DSP (desmoplakin)

Down-regulated or lower (5):
- AASS (aminoadipate-semialdehyde synthase)
- ATG9A (autophagy related 9A)
- DNM1L (dynamin 1L)
- NPHP4 (nephrocystin 4)
- SUB1 (SUB1 regulator of transcription)
